# CPC006 PC3 6H-BRD-K15563106-177.6

Organism: Homo sapiens
Source: Enrichr library LINCS L1000 Chem Pert
Set type: genes differentially expressed after treatment with a drug or compound
Resource: https://clue.io/

Up-regulated or higher (63):
- ABR (ABR activator of RhoGEF and GTPase)
- ACOX1 (acyl-CoA oxidase 1)
- ADCK2 (aarF domain containing kinase 2)
- ADH5 (alcohol dehydrogenase 5 (class III), chi polypeptide)
- APOE (apolipoprotein E)
- ARID1A (AT-rich interaction domain 1A)
- ATXN2L (ataxin 2 like)
- AVEN (apoptosis and caspase activation inhibitor)
- CBLB (Cbl proto-oncogene B)
- CCND2 (cyclin D2)
- CCR1 (C-C motif chemokine receptor 1)
- CYP2W1 (cytochrome P450 family 2 subfamily W member 1)
- DCAF11 (DDB1 and CUL4 associated factor 11)
- DICER1 (dicer 1, ribonuclease III)
- DPT (dermatopontin)
- EDA (ectodysplasin A)
- HAVCR1 (hepatitis A virus cellular receptor 1)
- HSP90B1 (heat shock protein 90 beta family member 1)
- HSPH1 (heat shock protein family H (Hsp110) member 1)
- HUNK (hormonally up-regulated Neu-associated kinase)
- HUS1 (HUS1 checkpoint clamp component)
- ID3 (inhibitor of DNA binding 3)
- ID4 (inhibitor of DNA binding 4)
- IDUA (alpha-L-iduronidase)
- IFI44L (interferon induced protein 44 like)
- IGHM (immunoglobulin heavy constant mu)
- ITGA2 (integrin subunit alpha 2)
- ITPR1 (inositol 1,4,5-trisphosphate receptor type 1)
- IVNS1ABP (influenza virus NS1A binding protein)
- JUN (Jun proto-oncogene, AP-1 transcription factor subunit)
- KCND3 (potassium voltage-gated channel subfamily D member 3)
- MELK (maternal embryonic leucine zipper kinase)
- NPAS2 (neuronal PAS domain protein 2)
- NPHP4 (nephrocystin 4)
- NPM1 (nucleophosmin 1)
- NR0B1 (nuclear receptor subfamily 0 group B member 1)
- NR0B2 (nuclear receptor subfamily 0 group B member 2)
- NR4A3 (nuclear receptor subfamily 4 group A member 3)
- NRG1 (neuregulin 1)
- NSUN6 (NOP2/Sun RNA methyltransferase 6)
- PAX4 (paired box 4)
- PDE4DIP (phosphodiesterase 4D interacting protein)
- PLCE1 (phospholipase C epsilon 1)
- PPFIBP2 (PPFIB scaffold protein 2)
- PRR14 (proline rich 14)
- PTPRJ (protein tyrosine phosphatase receptor type J)
- RRAGA (Ras related GTP binding A)
- TAF4 (TATA-box binding protein associated factor 4)
- TBC1D31 (TBC1 domain family member 31)
- TG (thyroglobulin)
- ZNF586 (zinc finger protein 586)
- ZNF783 (zinc finger protein 783)
- ZNF787 (zinc finger protein 787)
- ZNF79 (zinc finger protein 79)
- ZNHIT2 (zinc finger HIT-type containing 2)
- ZNHIT3 (zinc finger HIT-type containing 3)
- ZNHIT6 (zinc finger HIT-type containing 6)
- ZSCAN18 (zinc finger and SCAN domain containing 18)
- ZSCAN2 (zinc finger and SCAN domain containing 2)
- ZSCAN5A (zinc finger and SCAN domain containing 5A)
- ZSWIM1 (zinc finger SWIM-type containing 1)
- ZWILCH (zwilch kinetochore protein)
- ZWINT (ZW10 interacting kinetochore protein)

Down-regulated or lower (66):
CCDC81, IPO13, ARID3B, GFPT1, CCND3, MAPKAPK2, NGRN, KIF14, FHL2, FOXG1, DEPDC5, RFX5, ANO10, FAM149A, AMDHD2, AMACR, BAIAP2, DDX3X, ATXN7L1, PLCB3, JMJD6, CEP83, DEPDC1, PCM1, BBS4,
SPAG7, GJB1, APOC1, CD63, CACNB1, DMXL2, CENPM, HEG1, STAT5B, CYP3A5, MAMLD1, DIAPH1, CHN2, DSN1, DERA, ILK, HROB, IQGAP1, CYP2C9, DSG2, ACVRL1, FLOT1, SPR, FH, CLCN4,
ATG12, CLINT1, PSME2, LSM5, FOXA2, AQP1, EGFR, BHLHE40, CREBBP, HSF1, ACVR2B, DMAC2L, CARMIL1, COMT, EED, STAT3
